Organism: Homo sapiens
Source: Enrichr library LINCS L1000 Chem Pert Consensus Sigs
Set type: genes differentially expressed after treatment with a drug or compound
Resource: https://maayanlab.cloud/sigcom-lincs/#/Download

Up-regulated or higher (248):
AKR1C1, AKR1C2, ALDH1A1, ALOX5, ANOS1, ANP32E, AOPEP, AP5M1, ASF1B, ASPM, ATAD2, ATF7IP, ATP1B1, AURKB, AUTS2, BGN, BIRC5, BMP7, BRCA1, BTBD3, BUB1, C1QA, C1QB, C2CD5, CADM1,
CCNA2, CCNB1, CCNB2, CCNE2, CCNF, CDC20, CDC25A, CDC45, CDC7, CDCA8, CDKN2C, CDKN3, CEACAM5, CEBPA, CENPF, CENPU, CEP55, CKAP2, CKS2, CP, CRTC3, CRYAB, CSK, CSRP2, CXCL12,
CYP4B1, DCK, DHFR, DLGAP5, DNAJA3, DSC3, DTL, E2F8, EED, EFEMP1, EGFL6, EIF4G1, ESPL1, EXT1, EZH2, FAM13B, FANCI, FBLN5, FCN3, FEN1, FEZ1, FMO3, FOXM1, FZD2, GAS1,
GATA2, GATM, GGH, GIMAP4, GINS1, GINS2, GLUL, GNAS, GOLGA8A, GOLGA8H, GPSM2, GSTA4, GTSE1, HBB, HEY1, HMGCS2, HMGN2, HMGN3, HMMR, HMOX1, HOXC10, HOXC6, HSD17B6, HSPA1A, HSPA2,
HSPB1, ID1, ID2, ID3, IDH2, IGLL1, ITGAE, JCHAIN, KEAP1, KIF11, KIF15, KIF18B, KIF20A, KIF23, KRT13, KRT14, KRT15, KRT5, KRT7, LAMP3, LCN2, LEPR, LMNB1, LUM, LY6E,
MAB21L1, MAGEA1, MAGEA12, MAGEA3, MAGEA6, MCM10, MCM2, MCM5, MCM6, MEIS2, MFAP3L, MGAT2, MKI67, MN1, MNDA, MSH6, MYBL1, MYBL2, MYH10, MYLK, NCAPD2, NCAPH, NEFM, NEK2, NMU,
NNMT, NOX4, NR2F6, NUAK1, NUSAP1, NXN, OIP5, OXTR, PAFAH1B1, PAN2, PARP2, PAX5, PBK, PCLAF, PCNA, PCP4, PIK3C2B, PLAC8, POLA2, POLE2, POU2AF1, PRC1, PRIM1, PROM1, PRUNE1,
PTTG1, PURA, QKI, RAB8A, RACGAP1, RAD23B, RAD51, RAF1, REEP1, RMI1, RRM1, RRM2, S100A8, S100A9, SAC3D1, SAXO6, SCGB1D2, SCYL3, SEMA5A, SGK1, SKP2, SLPI, SMAD1, SMAD6, SMAD7,
SMC2, SMC4, SORL1, SOX11, SPDL1, SRGN, STARD7, STK38, STMN1, STON1, SUV39H1, SYNPO, TAF5, TAGLN, TAX1BP3, TCF4, TLE4, TMEM176A, TMEM176B, TMPO, TMSB15A, TOP2A, TPX2, TRIM29, TRMT5,
TROAP, TSPAN13, TSPYL4, TTK, TUBD1, TUBGCP3, TXNDC9, TYMS, TYW2, UBAC1, UBE2S, UCP2, USP1, VCAM1, VDAC3, VGLL3, VTCN1, XYLT1, ZDHHC13, ZNF107, ZNF302, ZNF318, ZWINT

Down-regulated or lower (248):
ACOX2, ADAM8, AGR2, AGTR1, AK4, ANK2, ANKRD11, ANXA5, AREG, ARG2, ARHGEF2, ASPH, ATF3, ATP2B1, BHLHE40, BNIP3L, CAMK2N1, CAPG, CAPN2, CAST, CAV1, CCK, CCL20, CCN2, CCND1,
CD55, CD74, CD9, CDH1, CDKN1A, CEACAM1, CEBPB, CFAP298, CHRDL1, CHST1, CLIC1, CNIH3, COL14A1, COL15A1, COQ8A, CSGALNACT2, CST1, CST3, CST4, CSTB, CTH, CTSK, CXCL8, CYP51A1, DAXX,
DCBLD2, DCLK1, DDIT3, DDX21, DKK1, DLK1, DNAJC12, DNMBP, DUSP4, DUSP5, DUSP6, EGR1, EGR2, EGR3, EIF1AY, EMP1, ENO2, ENPP1, EPCAM, EPHA2, EREG, ETS2, ETV5, F2RL1, F3,
FAS, FBXL12, FERMT1, FGF13, FN1, FNDC3A, FOSL1, G0S2, GDF15, GEM, GFPT2, GLRX, GLUD1, GREB1, GSTO1, GULP1, HBEGF, HERPUD1, HK2, HMGA1, HMGA2, HNMT, HOMER1, IER3, IFITM1,
IGF2BP3, IGFBP1, IRS1, ISG20, ITGA3, ITGA6, ITGB5, ITPR3, JAG1, JUN, KCNN4, KCTD5, KDSR, KLF6, KRT81, LAMB3, LDLR, LEFTY1, LGALS3BP, LIF, LMNA, LPIN1, LPXN, LRRFIP1, MAFF,
MAFG, MAGED2, MAMLD1, MAN2A1, MAP1LC3B, MAP4K4, MAST4, MBP, MCTP1, MGLL, MICA, MLPH, MOCOS, MSMO1, MT1G, MYC, NAV3, NBL1, NELL2, NEU1, NFE2L3, NPC1, NR4A1, NR4A2, NRP1,
NT5E, NVL, PAPSS1, PARP4, PCSK1, PDK4, PEG3, PHF1, PHLDA1, PHLDA2, PITPNC1, PLAT, PLAU, PLAUR, PLPP3, PLTP, PMAIP1, PMEL, PMEPA1, PNP, PRNP, PSAT1, PTPN12, PTPRN2, PYCARD,
PYGB, RBMS1, RBP4, RBPJ, RELB, RGCC, RIPK2, RNASE1, S100A10, SAT1, SDC4, SEL1L3, SELENOP, SEMA3A, SERPINB1, SERPINB6, SERPINE2, SERPINI1, SH2B3, SIK1, SLC19A2, SLC35F2, SLC35G2, SLC67A1, SLC7A11,
SLCO4A1, SMAD3, SMOX, SNAP25, SOX9, SPART, SPATA2L, SPINT2, SPP1, SPRED2, SPRY1, SPRY2, SPRY4, SQOR, SQSTM1, SRPX, SST, STC1, STEAP1, STX1A, SVIL, SYT1, TFF1, TFF3, TFPI,
TGFA, TGIF1, TM4SF1, TMBIM1, TMEM158, TNFRSF10B, TNFRSF12A, TOX3, TPSAB1, TPSB2, TRIB2, TSC22D1, TSPAN4, TSPAN8, TUBB2A, TXNIP, UFM1, UPP1, VAT1, VEGFA, VEGFC, VPS35, WWTR1

Set: AS-605240
